Organism: Homo sapiens
Source: Harmonizome dataset NIBR DRUG-seq U2OS MoA Box Gene Expression Profiles
Set type: drug perturbation
Association: gene-drug perturbation associations by differential expression of gene following drug perturbation
Measurement: gene expression by RNA-seq

Increased expression (24):
RPLP2, FAU, C19orf33, LGALS1, RPL18A, NDUFA11, SLC5A10, PSMB3, RPS14, GAPDH, RPLP1, RPL38, APRT, RPS29, RPL37A, CCL20, S100A2, COX5B, MRPL52, RPL18, ATP5MC1, RPS21, KRT81, MYL6

Decreased expression (5):
TANK, PKM, HNRNPAB, DHRS2, RTRAF

Set: CB-83-ZW70_0.01uM
Dose=0.01uM, Bumetanide, Inhibits the sodium-potassium ATPase pump targeting CA4, CA5A, GPR35, SLC12A1, SLC12A2, SLC12A4, CA5B, SLC12A5 (Novartis, 2471)
Link: https://pubchem.ncbi.nlm.nih.gov/compound/2471
